Gene set: GPHA2
Species: Homo sapiens
Database: Harmonizome dataset CM4AI KOLF21J CRISPRi Gene Perturbation Atlas
Description: glycoprotein hormone alpha 2. GPHA2 is a cystine knot-forming polypeptide and a subunit of the dimeric glycoprotein hormone family (Hsu et al., 2002 [PubMed 12089349]).[supplied by OMIM, Mar 2008] (NCBI Entrez Gene Database, 170589)
Set type: gene perturbation
Association: gene-gene perturbation associations by differential expression of gene A following perturbation of gene B
Measurement: gene expression by RNA-seq

Increased expression (235):
SPMAP2L RIMBP2 OTOP1 PRH2 AKNAD1 MYH1 MROH2A TCERG1L TAF9B OXER1 DYNAP KLF2 SPATA45 KCND3 ALLC MEP1A OLIG3 IRF7 CALML6 DEFB110 TNNI1 CST1 CFB HCRT CCDC9B
PGBDF PLCH2 LAPTM5 PAX6 INHBB SPOCK2 GPR52 KLRK1 GJB3 ZNF467 HGD ADAMTSL2 LRG1 CX3CR1 CCDC38 HBZ LBX2 TAS2R13 JCHAIN MYO1G MRC1 C21orf140 TRIM46 PTGS1 TNFSF18
TCAF2 TRPV6 RAPSN ZNF556 LRRC10B OR2AJ1 CD68 HAO2 RPEL1 CIMIP2A SEPTIN14 DEFB108B TMOD4 HBG2 GPR35 PNLIPRP1 SPEM1 DUSP8 DERPC SMIM41 PLAAT2 WASL-DT DEFB109B LOC124903372 H2AC1
GARIN6 TEX55 ODAPH CFAP206 SMLR1 TBC1D3L CCR9 SLAMF6 BHLHA9 F8A2 ZIC4 MSX2 TEX101 ACTRT1 CDKN2A LOC124906892 ZAR1L IGSF21 FCMR ZNF705A ARL14EPL GATA3 MOV10L1 GDF9 GPR84
HBA2 TAS2R50 SERINC4 GPR68 GPR62 SLC38A3 PRR15L LHX2 NUTM2A POU3F3 QRFP DAND5 CDH22 USP17L7 POTEF GLT6D1 PRSS55 ERMN SLC17A8 CXCR2 CXCR6 VWA3B ADORA3 PCP2 COL17A1
LCT EDN2 ZNF703 CLIC3 PLA1A KCNK9 PTPN20 TMEM132D AQP1 OR51I2 ANKRD30B PCDHAC2 AREG MEPE CD3E UCN FCGR3B GOLGA8S EPHB3 ART1 FAM81B FGF9 NMUR2 TPRX1 IFNE
BPIFC KCNA5 SERPINB5 MMP10 BIN2 RP1 SPACA3 SPACA5 IL17F ICAM2 PSMA8 C2CD4D IL18 SAP30BP PLN IRX4 TNS4 NPIPA7 DCAF4L1 SMIM47 TANGO6 TRHDE KRABD2 PEAK1 MYO1D
ZNF638 L2HGDH ZNF777 SZT2 PSME4 HEBP2 RAB5A RIT2 GCC2 PIK3CB PPM1D CD2AP H2BC12 SYNGR1 ARL11 SRL PLA2G2C VASH2 CFAP99 EGR2 DDHD2 BRD9 WIPF3 MEF2D UBXN10
NMNAT2 MEIS1 ZBTB17 METTL4 ANO9 THAP3 ZNF782 NLGN1 TRIM26 FBXL19 LYAR FANCI TMSB15C INTS6L PLXDC2 RHOG PALS2 MAP2 PLPP1 FBN2 SNW1 RCOR2 PGGT1B CWC27 TPRG1L
UBXN2A KNL1 KAT2A IRF3 BEST4 HJV TZMP1 TJP3 XRCC2 TOX

Decreased expression (131):
CREG2, CAMK1G, MBLAC1, TMEM229A, SCARA5, PLA2G4A, CACNB3, UAP1L1, FAM153A, ADAM29, MT1H, CYP4Z1, RILP, TICAM1, CD8A, STAC, ASCL3, C6orf58, RGPD4, CRIP1, CSTL1, S100A1, TMEM171, PDZD9, DENND6A,
SLC46A1, MNX1, GJA9, GBA3, DCAF12L2, SLC11A1, CBX8, ALDH3B1, CAPZA1, LYPD5, PLGLB1, FMO2, CPHXL2, TEKTIP1, GREP1, SPAAR, KLF4, MAGIX, NIM1K, GNA15, LGSN, SLC9A2, KLHL6, RPL41, PET100,
SEC61G, ZNF713, CPEB4, RPL27, MAP3K4, IRF2-DT, GTF2B, RPS11, ARHGEF1, LRRC37A3, VCAN, SCN7A, HSH2D, TTC39B, EEF1A1, SARNP, MX2, ZNF892, SPNS2, HBEGF, SERF1A, BBS5, RAD21L1, PCDHA9, MFAP3,
TAS2R20, GGA3, PLEKHM1, CARD14, KISS1R, MRPL47, SLC12A2, CFAP53, TSGA10IP, TENT5C, RHNO1, CDNF, FKTN, ASNS, PCCB, CREB3, ZFYVE1, PDXK, DRAP1, KIAA0319L, LSM7, RPLP2, TNPO2, TRMT112, ZCCHC10,
ADGRG6, EIF2B4, TM7SF2, ZFP42, MPHOSPH10, PGM2L1, TENM2, UBR7, RAI14, SLFN5, MBD6, DDI2, ANKRD39, TRAF7, RPS12, SMAD2, SEPSECS, HYDIN, CLDN11, OSBP, LDHA, PABPC1L, GEMIN7, SYTL1, VCPIP1,
MTMR7, KCTD6, ANTKMT, C20orf96, ATF4, RPS3
